# tamoxifen homo sapiens gpl6480 gse12665 chdir

Organism: Homo sapiens
Source: Enrichr library Drug Perturbations from GEO 2014
Set type: genes differentially expressed after treatment with a drug or compound
Resource: http://www.ncbi.nlm.nih.gov/geo/

Up-regulated or higher (97):
ACAA2 ADCY1 ANKRD40 ARSL ASPM B3GALT1 BLTP3A CAPS CBS CCDC59 CCNB2 CDC123 CDC25A CDK6 CDKN2A CENPF CENPM CEP152 COCH CPN2 DDX31 DMAP1 DMRTA1 DPH2 E2F2
ENOX2 EPB41L4B ERV9-1 FAM107A FAM3A FLAD1 FLJ25694 FOXD1 G0S2 GIPC3 GPRC5D GTSE1 HORMAD2 IGKV2-24 INAFM1 IRX6 KCNB1 KCNN3 KIF18B KIFC1 KLF5 KRABD1 LMNB1 LOC100129138 LOC100509091
LOC339316 LRRC59 MAP2 MATN1 MFGE8 MUC5B NBN NDRG1 NPR3 NRP2 OBP2B OSGIN1 PCDHGB1 PDCD5 PI3 PIEZO2 PLCB4 PPP2R3C PRKAG2 PRKCG PRPS1 RAB32 RRAGD S100A6 S100A9
S100P SAA1 SKA1 SKA2 SLC25A23 SLC66A1LP SLC9D1 SOX11 SPAG5 STAT5B SULT4A1 SUMO3 TAF13 TCN2 TGM2 TSHB TTK UGT3A1 VCY WNT10B XK ZNF695

Down-regulated or lower (73):
- ACP4 (acid phosphatase 4)
- AFF3 (ALF transcription elongation factor 3)
- AGBL1 (AGBL carboxypeptidase 1)
- ANK1 (ankyrin 1)
- C1orf94 (chromosome 1 open reading frame 94)
- C8orf34 (chromosome 8 open reading frame 34)
- CA12 (carbonic anhydrase 12)
- CASC15 (cancer susceptibility 15)
- CCNG2 (cyclin G2)
- CDC42BPB (CDC42 binding protein kinase beta)
- CLMN (calmin)
- COL17A1 (collagen type XVII alpha 1 chain)
- CRYBG2 (crystallin beta-gamma domain containing 2)
- CSH1 (chorionic somatomammotropin hormone 1)
- CYP4F30P (cytochrome P450 family 4 subfamily F member 30, pseudogene)
- CYP4Z2P (cytochrome P450 family 4 subfamily Z member 2, pseudogene)
- DACH1 (dachshund family transcription factor 1)
- DIRAS3 (DIRAS family GTPase 3)
- DST (dystonin)
- ELAPOR1 (endosome-lysosome associated apoptosis and autophagy regulator 1)
- ESR1 (estrogen receptor 1)
- FLJ38379
- FOXA1 (forkhead box A1)
- FTMT (ferritin mitochondrial)
- GPD1L (glycerol-3-phosphate dehydrogenase 1 like)
- HOXB7 (homeobox B7)
- IRX2 (iroquois homeobox 2)
- KLHL28 (kelch like family member 28)
- KRTAP3-3 (keratin associated protein 3-3)
- LOC100132319
- LOC100132363
- MAGEA10 (MAGE family member A10)
- MAGOH2P (mago homolog 2, pseudogene)
- MPV17L (MPV17 mitochondrial inner membrane protein like)
- MRAP2 (melanocortin 2 receptor accessory protein 2)
- NTN4 (netrin 4)
- OR10A2 (olfactory receptor family 10 subfamily A member 2)
- OR5P3 (olfactory receptor family 5 subfamily P member 3)
- PGR (progesterone receptor)
- PI15 (peptidase inhibitor 15)
- PIGR (polymeric immunoglobulin receptor)
- PIP (prolactin induced protein)
- PIP5K1P1 (phosphatidylinositol-4-phosphate 5-kinase type 1 pseudogene 1)
- PNLIPRP1 (pancreatic lipase related protein 1)
- POTEC (POTE ankyrin domain family member C)
- POTED (POTE ankyrin domain family member D)
- PRKACG (protein kinase cAMP-activated catalytic subunit gamma)
- PTPRT (protein tyrosine phosphatase receptor type T)
- RBBP5 (RB binding protein 5, histone lysine methyltransferase complex subunit)
- SCGB1D1 (secretoglobin family 1D member 1)
- SCUBE2 (signal peptide, CUB domain and EGF like domain containing 2)
- SERHL2 (serine hydrolase like 2)
- SERPINA5 (serpin family A member 5)
- SERPINE3 (serpin family E member 3)
- SH3GL3 (SH3 domain containing GRB2 like 3, endophilin A3)
- SIGLEC5 (sialic acid binding Ig like lectin 5)
- SLURP1 (secreted LY6/PLAUR domain containing 1)
- SPANXB1 (SPANX family member B1)
- SSX5 (SSX family member 5)
- STC2 (stanniocalcin 2)
- SUSD3 (sushi domain containing 3)
- SYTL2 (synaptotagmin like 2)
- TBKBP1 (TBK1 binding protein 1)
- TFF3 (trefoil factor 3)
- TPRG1 (tumor protein p63 regulated 1)
- TRMT9B (tRNA methyltransferase 9B (putative))
- TTC14 (tetratricopeptide repeat domain 14)
- TTC23L (tetratricopeptide repeat domain 23 like)
- VAV3 (vav guanine nucleotide exchange factor 3)
- ZNF43 (zinc finger protein 43)
- ZNF680 (zinc finger protein 680)
- ZNF729 (zinc finger protein 729)
- ZNF99 (zinc finger protein 99)

Study: GSE12665
